# CRCGN015_MCF10A.TP53.M_24H:A13

Organism: Homo sapiens
Source: Harmonizome dataset Carcinogenome Chemical Perturbation Carcinogenicity Signatures
Set type: small molecule perturbation
Association: gene-small molecule perturbation associations by differential expression of gene following small molecule perturbation
Measurement: gene expression by L1000 assay

2-amino-5-(5-nitro-2-furyl)-1,3,4-thiadiazole 96.45 um perturbation at 24 h in MCF10A.TP53.M (Carcinogenome)

Increased expression (22):
HMOX1 TXNRD1 MAP7 ZBTB35 KLHL21 DDX10 LSM6 AGR2 KEAP1 NUP155 TIMM17B NOLC1 SQSTM1 STAMBP PDLIM1 SLC25A4 CTSL RPIA AARS1 OXSR1 DNAJB14 MTHFD2

Decreased expression (19):
HOXA5, PMM2, GRN, LRPAP1, ANKRD10, FPGS, DDB2, CARHSP1, HOXA4, PSME1, CD81, ALDH7A1, MAN2B2, PYGL, UQCR10, DYNLT3, RPA3, DDIT4, DDOST
